CPC006 A549 6H-methylene blue-10.0
Homo sapiens, Enrichr library LINCS L1000 Chem Pert

Set type: genes differentially expressed after treatment with a drug or compound
Resource: https://clue.io/

Up-regulated or higher (76):
- CREB1 (cAMP responsive element binding protein 1)
- ST3GAL6 (ST3 beta-galactoside alpha-2,3-sialyltransferase 6)
- MAGOHB (mago homolog B, exon junction complex subunit)
- DHX38 (DEAH-box helicase 38)
- DNASE2 (deoxyribonuclease 2, lysosomal)
- EPS8 (EGFR pathway substrate 8, signaling adaptor)
- TADA3 (transcriptional adaptor 3)
- CCR9 (C-C motif chemokine receptor 9)
- TANK (TRAF family member associated NFKB activator)
- ERC2-IT1 (ERC2 intronic transcript 1)
- AFF1 (ALF transcription elongation factor 1)
- CD40 (CD40 molecule)
- MVB12B (multivesicular body subunit 12B)
- KDM4C (lysine demethylase 4C)
- ZRSR2 (zinc finger CCCH-type, RNA binding motif and serine/arginine rich 2)
- ARHGAP33 (Rho GTPase activating protein 33)
- ITGB3 (integrin subunit beta 3)
- DDIT4 (DNA damage inducible transcript 4)
- AURKA (aurora kinase A)
- ZNF821 (zinc finger protein 821)
- ANAPC5 (anaphase promoting complex subunit 5)
- GRID2 (glutamate ionotropic receptor delta type subunit 2)
- MPC2 (mitochondrial pyruvate carrier 2)
- ARIH1 (ariadne RBR E3 ubiquitin protein ligase 1)
- BTF3P11 (basic transcription factor 3 pseudogene 11)
- BMP10 (bone morphogenetic protein 10)
- ZPBP (zona pellucida binding protein)
- IL17RC (interleukin 17 receptor C)
- ARHGAP35 (Rho GTPase activating protein 35)
- CEP76 (centrosomal protein 76)
- PLEKHH3 (pleckstrin homology, MyTH4 and FERM domain containing H3)
- KDR (kinase insert domain receptor)
- HEMK1 (HemK methyltransferase 1, mitochondrial release factors N(5)-glutamine)
- ZNRF4 (zinc and ring finger 4)
- CLEC4M (C-type lectin domain family 4 member M)
- PSD4 (pleckstrin and Sec7 domain containing 4)
- IDUA (alpha-L-iduronidase)
- FGF14 (fibroblast growth factor 14)
- PNLIPRP2 (pancreatic lipase related protein 2 (gene/pseudogene))
- MYDGF (myeloid derived growth factor)
- RARB (retinoic acid receptor beta)
- ZNF839 (zinc finger protein 839)
- DCHS2 (dachsous cadherin-related 2)
- KCNH6 (potassium voltage-gated channel subfamily H member 6)
- EN1 (engrailed homeobox 1)
- DMWD (DM1 locus, WD repeat containing)
- NPBWR2 (neuropeptides B and W receptor 2)
- CD247 (CD247 molecule)
- PMP22 (peripheral myelin protein 22)
- NR2F6 (nuclear receptor subfamily 2 group F member 6)
- PIP4K2A (phosphatidylinositol-5-phosphate 4-kinase type 2 alpha)
- ASRGL1 (asparaginase and isoaspartyl peptidase 1)
- RNF34 (ring finger protein 34)
- ALDH18A1 (aldehyde dehydrogenase 18 family member A1)
- INVS (inversin)
- DTL (denticleless E3 ubiquitin protein ligase adapter)
- C1orf35 (chromosome 1 open reading frame 35)
- NOS3 (nitric oxide synthase 3)
- ADA (adenosine deaminase)
- MAPRE3 (microtubule associated protein RP/EB family member 3)
- KERA (keratocan)
- OGT (O-linked N-acetylglucosamine (GlcNAc) transferase)
- RRN3 (RNA polymerase I transcription factor RRN3)
- GPR22 (G protein-coupled receptor 22)
- ZNHIT1 (zinc finger HIT-type containing 1)
- CPN2 (carboxypeptidase N subunit 2)
- APOE (apolipoprotein E)
- PMPCA (peptidase, mitochondrial processing subunit alpha)
- TRPM3 (transient receptor potential cation channel subfamily M member 3)
- CPNE6 (copine 6)
- ADH5 (alcohol dehydrogenase 5 (class III), chi polypeptide)
- ATP6V0E1 (ATPase H+ transporting V0 subunit e1)
- IL6ST (interleukin 6 cytokine family signal transducer)
- ZNF93 (zinc finger protein 93)
- UBE2C (ubiquitin conjugating enzyme E2 C)
- ATP6V1D (ATPase H+ transporting V1 subunit D)

Down-regulated or lower (39):
CACNA1I, CD84, EIF5A, MELK, STAT5B, GGPS1, EIF2B3, CLEC7A, HOXB8, ARHGAP28, RPA3, KRT8P12, BATF, EID1, LMX1B, FLJ20712, CTTN, PIK3R3, CAPNS1, ICMT, SPDL1, BTN3A1, CACNB2, EGFR, GTF2E2,
CNIH1, CD86, ADRB3, OXCT1, CA12, CAPRIN1, NPR2, CRHR2, AKAP13, EIF2B4, CTAGE1, ADK, NRIP3, GYG2
